Organism: Homo sapiens
Source: Harmonizome dataset Carcinogenome Chemical Perturbation Carcinogenicity Signatures
Set type: small molecule perturbation
Association: gene-small molecule perturbation associations by differential expression of gene following small molecule perturbation
Measurement: gene expression by L1000 assay

Increased expression (35):
MYLK, DYNLT3, NUDT9, GFOD1, ANO1, RAI14, BACE2, GSTZ1, MAPKAPK5, NOL3, KCNK1, GPER1, FZD7, LOC122526780, CLPX, ADGRG1, DCUN1D4, CHEK2, CYCS, P2RY2, DNAJC15, LCN2, LANCL2, AIMP2, MAFB,
MBL2, USP6NL, EPHA3, IPO13, OSBPL11, TEAD4, CD1D, COPS7A, ZIC1, PSMB8

Decreased expression (30):
ZDHHC6 PCNA TARBP1 MAP7 NT5DC2 IARS2 UGDH ST6GALNAC2 CLIC4 MAPK13 HMGCS1 CCNB2 TLCD3A PRPF4 ZNF586 YME1L1 PSMD2 DDIT4 ERC2 ARID5B REEP5 SLC7A5 TBKBP1 CNTN1 STAT1
ELL2 DEF6 USP20 GLO1 PLEKHJ1

Gene set: CRCGN008_HEPG2_24H:E24
diethylstilbestrol 1.24 um perturbation at 24 h in HEPG2 (Carcinogenome)
